Set: GSE200352_10_v_0_pparg_mouse
Species: Mus musculus (genes given as human orthologs)
Database: Harmonizome dataset RummaGEO Gene Perturbation Signatures
Description: hf c liver gender male control mouse diet high fat (34 weeks) disease state steatosis vs f n ko liver gender female hepatocyte specfic ppargamma 16 weeks high fat diet (18 weeks) followed cholestrol fructose disease state non alcoholic steatohepatitis (RummaGEO, )
Study: GSE200352
Link: https://rummageo.com/term-search?q=GSE200352
Set type: gene perturbation
Association: gene-gene perturbation associations by differential expression of genes across RNA-seq samples from NCBI GEO
Measurement: gene expression by RNA-seq

Increased expression (191):
ADAM11, AIF1, AKR1B1, ALOX5AP, ANKRD24, ANO8, ANXA3, ARHGAP4, ARRDC1, ART4, ARVCF, ATP1B1, ATP6V0D2, BCO1, BLNK, C19orf38, C1QA, C1QB, C1QC, C1QTNF5, C8orf58, CAPRIN2, CCND1, CD48, CD52,
CD5L, CD68, CD74, CD83, CD9, CFAP96, CHIC1, CKB, CKMT1B, CLDN7, CLEC12A, CLIC1, COTL1, CRIP1, CRTAP, CTSS, CYB5R1, CYBA, DCP1B, DDAH2, DISP1, DLX4, DMRTA1, DNTT, DOCK6,
DOCK7, DOK2, ECSCR, EFEMP2, EFNB2, EHBP1L1, EID1, EIF2S3, EIF4E3, EMP2, EMP3, ENKUR, EPCAM, ERLN, EVC, EVC2, EVI2A, FABP5, FABP7, FAM25A, FBLIM1, FBLN1, FCGR1A, FES, FGD2,
FGFR3, FUT8, FXYD3, GAS6, GDF7, GGCT, GLTP, GNG11, GNGT2, GPSM3, GPX8, GUCY1B1, H1-5, HACD1, HCK, HEXB, HLA-DMA, HMGB2, HNRNPA1, IFI27L2, IGSF6, IL10RB, IL18BP, IL7, ITGAE,
KHDRBS1, KIF12, KIF3A, KIF3C, KIF7, LGMN, LPL, LRRC45, LSP1, LST1, LY86, MCF2L, MED12L, METRNL, MGP, MMP11, NANOS3, NEURL3, NFATC4, NGF, NIBAN2, NIPAL1, NTRK2, NUCB2, OLFM4,
OLFML2A, OTULINL, OXCT1, P2RY13, PALD1, PFN2, PGAP4, PLA2G3, PLA2G4A, PLD3, PLEKHO1, PLPP1, PLXNA3, PMEPA1, PPFIA4, PROM1, PTK6, PVRIG, PWWP3A, QPCT, QTMAN, RAB27A, RAD51B, RFTN1, RGL2,
RGS10, RGS17, RIMS4, SAMD14, SCARF1, SERTAD4, SFPQ, SLC26A1, SLC27A1, SLC5A1, SLC9A9, SORBS3, SORL1, SPRY1, SRGN, SRSF7, SSBP4, ST3GAL6, TCF15, TDRD12, TEAD2, TENM4, TENT5A, TGFBI, TMEM106A,
TMEM132A, TMEM145, TMSB10, TMSB4X, TNFRSF25, TNFSF13B, TNIK, TRH, TSPEAR, TUBA1A, TXNDC16, TYROBP, UNC93B1, VDR, ZNF205, ZNF365

Decreased expression (302):
AACS, ABCB10, ABCC3, ABCG2, ABHD15, ABHD17B, ACOX1, ACSF2, ACSM3, ACTR1B, ADGRA3, ADGRV1, ADIPOR2, AGPAT3, AHCYL1, AK4, ALAS2, ALKBH5, APLP2, APOB, AREL1, ARL4A, ARL6IP1, ARSA, ATE1,
ATG12, ATL2, ATP11C, ATP13A3, BCL2L13, BET1, BKGD, BPNT1, C11orf24, C2CD2, C2CD2L, C2orf69, C8A, CATSPERB, CCDC154, CDC42BPG, CDH9, CDIP1, CDK18, CFD, CHPT1, CHST4, CHUK, CIDEA, CIDEC,
CLCN7, CLSTN3, CMTM4, COA5, COX19, CRYZ, CSNK1G3, CUL4A, CYP2U1, DAGLB, DCAF10, DDX19B, DENND4A, DEPTOR, DIO1, DIP2C, DLST, DNAJA3, DPY19L1, DUOXA1, DYRK2, EAF1, ECE1, EIF4G1, ELOVL3,
EMC8, ENPP2, ENTPD5, ERC1, ERGIC1, ERMP1, FAABTP, FAM107B, FBXO34, FITM1, FITM2, FKBP5, FMO5, FURIN, GAK, GAL3ST1, GBE1, GBF1, GDE1, GFM1, GFRA1, GHITM, GLYCTK, GNA11, GOPC,
GPC1, GPD2, GPRC5B, GPT2, GSPT1, H6PD, HAO1, HDC, HECA, HIPK3, HSD17B12, HSD17B4, IARS2, IBTK, ICMT, IDE, IL21, IMMT, INSR, IPO9, IQGAP2, ISOC1, KBTBD11, KIAA0319L, KIAA1191,
KLHDC10, KLHL2, KLHL42, KPNA1, KPNA6, LARP4, LDLR, LENG9, LETM1, LGALS1, LIMK1, LMTK1, LRRC28, MAN1A1, MAN2A1, MAPK1IP1L, MARCHF8, MEGF9, MEP1B, MGAM, MGLL, MIMS1, MMGT1, MOB1B, MOB3B,
MOGAT1, MSMO1, MTMR10, MTMR4, MTNR1A, MTSS1, MTTP, NALF2, NLRP12, NOX4, NPLOC4, NTRK1, NUCKS1, NUP54, OCIAD2, OGDH, OLIG1, OMD, OPA1, OR51S1, OSBPL11, OXR1, OXSM, P2RY2, PALS2,
PANK3, PARVA, PC, PCSK6, PDE3B, PDE8A, PDHA1, PDXK, PEDS1, PGAP6, PGP, PITPNB, PITX3, PKD1L1, PKP2, PLAA, PLCB1, PLIN4, PLSCR4, PNPLA8, POLRMT, PON2, PON3, PPP1R3E, PPP2CA,
PPP2R1B, PPP2R2D, PPP3R1, PPP6R2, PPP6R3, PREPL, PRKAR2A, PROCA1, PRPF8, PRPSAP1, PSME4, PTCH2, PTP4A2, PTPRD, RAB1A, RASSF3, REEP6, REPS2, RNF123, RNF144B, RPTOR, RUFY4, SCAMP1, SCARA5, SCARB2,
SCNN1G, SCP2, SDCBP2, SEC22B, SEC23A, SELENOT, SEMA5B, SFXN1, SGPP1, SH3BGRL2, SHOC2, SLC15A5, SLC19A1, SLC25A10, SLC25A16, SLC25A47, SLC2A2, SLC30A9, SLC35E3, SLC3A1, SLC49A4, SLC6A9, SLC9A6, SOCS4, SRR,
ST3GAL3, STARD4, STAT5A, STK38L, STRADB, SYDE2, TADA2B, TBC1D15, TBC1D16, TBC1D20, TCAIM, TEX2, TIMM29, TLCD4, TMEM243, TMIGD1, TMX4, TOM1L2, TPMT, TPPP, TRAM2, TREH, TRIP4, TTBK2, TTC19,
TTC39C, TWF1, UBE3C, UBE4A, UBR3, UHMK1, ULK1, UNC119, USP10, UVRAG, VAC14, VKORC1L1, VNN1, VPS41, WAPL, WBP1L, WIPI2, WWP1, XKR9, XPO7, XPOT, YY1, ZFP91, ZFYVE1, ZHX3,
ZSWIM5, ZYG11B
